Set: West Nile fever DOID-2366 human GSE30719 sample 874
Species: Homo sapiens
Database: Enrichr library Disease Perturbations from GEO
Study: GSE30719
Set type: genes differentially expressed in disease samples or models against controls
Resource: http://www.ncbi.nlm.nih.gov/geo/

Up-regulated or higher (532):
ACSL5, ACTN2, ADAMTS6, ADAMTS9, ADAR, ADGRG7, ADPRS, AKAP7, ALPK1, ANKFY1, ANKIB1, ANO5, APOBEC3B, APOBEC3D, APOBEC3F, APOBEC3G, APOL1, APOL2, APOL6, ARAP2, ARHGAP24, ARL5B, ARMCX1, ASAH2B, ATF3,
ATP10A, ATXN7, B2M, B3GALNT1, B3GNT2, BAMBI, BANK1, BATF2, BAZ1A, BIRC2, BIRC3, BLID, BLTP3A, BLZF1, BRCA2, BRIP1, BST2, BTC, BTN3A1, BTN3A2, BTN3A3, C1R, C1S, C21orf91, C2orf66,
C3AR1, C3orf38, C4A, C4orf33, C6orf62, CA13, CALCOCO2, CALHM5, CAMK2D, CARINH, CASP1, CASP4, CASP7, CCDC117, CCL20, CCL5, CCNA1, CCND3, CCNL1, CCNYL1, CD274, CD38, CD83, CDK17, CDKL5,
CEACAM1, CFB, CFH, CFLAR, CH25H, CLTRN, CMPK2, CMTR1, CNP, COL11A1, CPA2, CPEB2, CPEB3, CREB5, CREBRF, CSF1, CSRNP1, CSTF3, CTNNBL1, CXCL1, CXCL10, CXCL11, CXCL8, CXorf38, CYP2J2,
CYTH1, DCP1A, DDIT3, DDO, DDX60, DDX60L, DENND5A, DGLUCY, DHX58, DICER1, DIRC1, DNAJA1, DNPEP, DPP4, DTX3L, EGR1, EHD4, EIF2AK2, ELAPOR2, ELF1, ELMO2, ELOVL7, ENDOD1, ENY2, EPHA7,
EPSTI1, ERAP1, ERAP2, ETS2, ETV6, ETV7, EXOSC9, F2RL2, FAM111A, FBXO6, FIBIN, FLJ27255, FLJ44896, FLJ45950, FMR1, FOLH1, FOS, FRMD4B, FRS2, FST, FZD4, GBP2, GBP3, GBP4, GBP5,
GBP7, GCH1, GCNT1, GCNT4, GIMAP2, GLI3, GLRX, GMPR, GNB4, GPBP1, GPD2, GPR180, GTF2B, GTPBP1, GTPBP2, H1-6, H4C14, H4C15, H4C16, H4C8, HBB, HCP5, HDAC9, HDX, HELZ2,
HERC5, HERC6, HERPUD1, HIP1R, HK2, HLA-A, HLA-B, HLA-C, HLA-DOB, HLA-E, HLA-F, HLA-G, HLA-H, HLA-J, HSPA1A, HSPA1B, HSPA6, ICAM1, IDO1, IER2, IFI16, IFI27, IFI30, IFI35, IFI44,
IFI44L, IFI6, IFIH1, IFIT1, IFIT2, IFIT3, IFIT5, IFITM1, IFITM2, IFITM3, IFNB1, IFNE, IFNL1, IFNL2, IFNL3, IKZF2, IL15, IL15RA, IL1A, IL1R1, IL6, IL7, IL7R, INTS12, INTS6L,
IRF1, IRF2, IRF7, ISG15, ISG20, ITGA2, JADE2, JAG1, JAK2, JUNB, KBTBD8, KCNT2, KCTD14, KLF4, KLF6, KRT34, L3MBTL4, LAMP3, LAP3, LGALS17A, LGALS3BP, LGALS8, LGALS9, LGALS9C, LGMN,
LINC00310, LIPA, LNPEP, LOC100288974, LRCH2, LRIG3, LRP2, LRRN3, MAB21L2, MAK, MAP2, MAP3K13, MAP3K8, MASTL, MCL1, MEF2C, MID2, MIMS1, MIR100, MIR155HG, MIR29A, MIRLET7A2, MLKL, MOB3C, MOV10,
MTCL3, MX1, MX2, MXD1, MYCBP2, MYD88, N4BP1, NAMPT, NAPA, NAV3, NBN, NCF2, NEDD9, NFKB1, NFKBIA, NFKBIZ, NLRC5, NMI, NOCT, NPY1R, NRK, NT5C3A, NT5E, NUB1, NUDCD1,
OAS1, OAS2, OAS3, OASL, OGFR, OPTN, OR2A25, OR52H1, OR52K3P, OTUD1, OTUD4, PABIR3, PAK3, PANX1, PARP10, PARP12, PARP14, PARP4, PARP8, PARP9, PATL1, PATL2, PCDH17, PCGF5, PCOTH,
PDCD1LG2, PDE4B, PDGFRL, PDZD2, PGAP1, PGF, PHACTR4, PHF11, PI4K2B, PIK3R3, PLA2G4A, PLAAT4, PLEKHA4, PLEKHH2, PLSCR1, PMAIP1, PML, PNPT1, PPM1K, PPP1R15A, PRKD2, PSMB10, PSMB8, PSMB9, PSME1,
PSME2, PTGER2, PTGER4, PTGS2, PTN, RAB8B, RAB9A, RAET1L, RANBP3L, RASGRP3, RBCK1, RBM43, RCAN1, RET, REV3L, RICTOR, RIGI, RIPK1, RIPK2, RIPOR2, RMRP, RNF114, RNF122, RNF133, RNF149,
RNF19B, RNF213, RNU1-28P, RNU2-1, RNU4ATAC, RNU5B-1, RNU5D-1, RNU5E-1, RORB, RP2, RPPH1, RPS6KC1, RSAD2, RSPO3, RTP4, RUBCN, RYR2, SAMD9, SAMD9L, SCLT1, SCN3A, SECTM1, SEMA3A, SEMA3D, SERPINB2,
SERPING1, SHFL, SIDT1, SLC15A3, SLC16A4, SLC18B1, SLC1A3, SLC25A28, SLC2A12, SLC6A9, SLC71A1, SLCO5A1, SLFN12, SLFN12L, SLFN5, SMARCA5, SMURF1, SNORA20, SNORA24, SNORA48, SNORA49, SNORA68, SNORA73A, SNORD115-1, SNORD115-20,
SNORD115-22, SNORD115-25, SNORD115-36, SNORD115-38, SNORD115-39, SNORD115-42, SNORD115-44, SNORD115-9, SNORD116-1, SNORD116-24, SNORD116-8, SNORD116-9, SNORD13, SNORD13P3, SNORD28, SNORD56B, SNORD60, SNORD8, SNRPN, SNX29P2, SOCS1, SOD2, SOX5, SP100, SP110,
SP140L, SPAG1, SPATA13, SPATS2L, SPSB1, SQOR, STARD4, STARD5, STAT1, STAT2, STX17, SUGT1P1, SUOX, SWT1, TAP1, TAP2, TCF4, TDRD7, TENT5A, TENT5C, TEP1, THEMIS2, THTPA, TINF2, TJP1,
TLDC2, TLE4, TLR2, TLR3, TMEM106A, TMEM140, TMEM171, TMEM219, TMEM229B, TMEM62, TNFAIP2, TNFAIP3, TNFAIP6, TNFSF10, TNFSF13B, TNFSF18, TNS1, TRAF1, TRAFD1, TRANK1, TRIM14, TRIM21, TRIM25, TRIM26, TRIM38,
TRIM5, TRIM6-TRIM34, TRIM69, TSLP, TTC39B, UBA7, UBE2L6, UNC93B1, USP18, USP28, USP33, USP41P, VEGFC, WARS1, WASHC4, WHR1, XAF1, XBP1, XRN1, YEATS2, ZC3H12C, ZC3HAV1, ZCCHC2, ZEB2, ZFPM2,
ZFYVE26, ZNF107, ZNF224, ZNF267, ZNF583, ZNF804A, ZNFX1

Down-regulated or lower (68):
ACO1, ADGRA3, AGPAT5, APPL2, ARB2A, ARRDC4, ARSI, ATPSCKMT, C20orf203, CACNA1D, CASTOR2, CERK, CYP24A1, DLEU1, GET1, GFRA2, GJA1, GPATCH11, GPCPD1, GXYLT1, H1-5, HKDC1, HNRNPA0, HSD17B2, KIF15,
KLHL24, LOC100996333, LRRC17, MEGF9, MTURN, NELL2, NOX4, NT5DC2, ODC1, PALMD, PDE1A, PIK3C2B, PIK3IP1, PLAU, PMEPA1, PRIM1, RASGRF2, RASSF2, RBM24, RNF103, SELENOP, SESN3, SLC16A12, SLC22A3, SLC45A2,
SLC7A2, SLCO1A2, SPHAR, TBC1D14, TBC1D30, TC2N, TGFB2, TIMM21, TM4SF18, TNFRSF10D, TRAK2, TRIM16L, UACA, ZMAT3, ZNF443, ZNF483, ZNF487, ZNF850
